Organism: Homo sapiens
Source: Harmonizome dataset CM4AI KOLF21J CRISPRi Gene Perturbation Atlas
Set type: gene perturbation
Association: gene-gene perturbation associations by differential expression of gene A following perturbation of gene B
Measurement: gene expression by RNA-seq

Increased expression (242):
GUCA1C, TSGA13, CELA3B, HORMAD1, DSTYK, SLC25A45, GJB5, TKTL1, KCNJ1, PAX5, PLCH2, PLIN1, SPAM1, FABP9, PDILT, COL19A1, NDRG1, COL20A1, MYBPHL, LRRD1, CARD18, FAM180A, DUXB, OLIG1, SSMEM1,
BMP5, UBE2NL, NMUR2, FAM9B, KIAA1755, OR6J1, FGF7, FGF9, TPRX1, DSPP, TREML1, HBZ, ASB10, GYPB, HCRTR2, UBE2U, HPGD, C1orf141, C9orf152, GMFG, SPP2, OCSTAMP, WFDC11, ZNF99, SPMIP11,
GPX5, GPR35, MYH8, ACER1, RD3, MLN, XKR3, OR52E5, MAGIX, MAP6D1, OPRM1, GBP3, SPEGNB, TBC1D3I, SYT15B, MYMK, GARIN4, LORICRIN, NSG2, SELE, HAO2, OTOS, HTR3C, F5, RUNX3,
CSNK2A2IP, NHLRC1, LIX1, GAST, TNFRSF14, TEX101, IRF5, CLDN2, PTPRQ, C1QTNF1, C9, ARL14EPL, GATA2, PRDM7, SYT15, LRRN4CL, SOAT2, MOV10L1, PXDC1, LGSN, SAMD11, FOXD1, TEKT5, GRIN1, CT55,
RBMXL3, TMEM132D, GLYATL2, LY9, GOLGA6D, FNDC1, GAL3ST2, PCDHGB5, TP53AIP1, VAX2, MORC1, OR7G2, GPR62, ANKRD62, CTSS, ZNF703, GSTT2B, C11orf96, IFITM5, BAHCC1, TTC9B, EGR2, CLEC4D, PAGE4, LY96,
SLC6A13, SLC6A12, SLC4A1, ANKRD53, SMIM17, HELZ, PLET1, MAGED4B, CRYBB3, SYNGR4, SOSTDC1, CD22, FOXG1, MEIOB, GOLGA8N, TMEM213, GPRC5D, TTC24, KCNK15, OR52N1, MZB1, LPA, DBH, GPRASP2, IRX3,
PASD1, ICAM4, ART1, CACNG3, ASCL3, TRAF3IP3, HLA-DMB, CSF1R, KCNA5, RNF224, UBXN10, CLPSL1, CLCA1, ITPKA, ACKR1, TRPM5, CYP3A43, CIB3, RFWD3, POLR2E, SAMD14, LRRC19, C20orf203, KLHDC1, EXTL2,
DYNLT1, VPS18, HSPA1B, DOLK, SLC30A1, POLR3B, RAB5IF, SIVA1, INAFM2, TXNDC9, DIS3, ZNF224, TRAPPC2B, DHRS7B, ERI1, BORCS6, TMEM234, MROH1, PMVK, PLAA, SF3B5, TAB1, EGFR, MLYCD, CEP70,
KIF5C, CDC27, MAPK6, GRID2, RNF25, HPS6, SLC38A2, SNX1, ZBTB44, SLC7A1, ELF2, STX12, AAAS, PPOX, TIGAR, UBE2I, WDR17, NDUFB7, NFKBIB, KDM4A, TAX1BP1, CEP89, OBI1, RCAN3, FYRD1,
FOXJ3, ASB2, RPLP0, CAPRIN2, MACF1, DPF2, FUT1, ZKSCAN4, SWSAP1, HAPLN3, FNDC5, FBXL15, CEP250, BPNT2, SDF2L1, GOSR2, TLR3

Decreased expression (105):
- TMEM200B (transmembrane protein 200B)
- PCDHGA8 (protocadherin gamma subfamily A, 8)
- CBX4 (chromobox 4)
- ITGB1BP2 (integrin subunit beta 1 binding protein 2)
- SAXO2 (stabilizer of axonemal microtubules 2)
- ST8SIA5 (ST8 alpha-N-acetyl-neuraminide alpha-2,8-sialyltransferase 5)
- GSTM3 (glutathione S-transferase mu 3)
- VPS35 (VPS35 retromer complex component)
- FEZF1 (FEZ family zinc finger 1)
- ACAN (aggrecan)
- DISP2 (dispatched RND transporter family member 2)
- KCNN1 (potassium calcium-activated channel subfamily N member 1)
- CFAP20 (cilia and flagella associated protein 20)
- PRMT8 (protein arginine methyltransferase 8)
- NOPCHAP1 (NOP protein chaperone 1)
- NIBAN3 (niban apoptosis regulator 3)
- MYH3 (myosin heavy chain 3)
- MYH14 (myosin heavy chain 14)
- ANAPC2 (anaphase promoting complex subunit 2)
- MTMR1 (myotubularin related protein 1)
- E2F8 (E2F transcription factor 8)
- FLT3 (fms related receptor tyrosine kinase 3)
- SLC5A4 (solute carrier family 5 member 4)
- ITLN2 (intelectin 2)
- CRYBG2 (crystallin beta-gamma domain containing 2)
- KCNK17 (potassium two pore domain channel subfamily K member 17)
- TELO2 (telomere maintenance 2)
- TMEM52 (transmembrane protein 52)
- CARMIL3 (capping protein regulator and myosin 1 linker 3)
- ORC2 (origin recognition complex subunit 2)
- NRBF2 (nuclear receptor binding factor 2)
- NECAP2 (NECAP endocytosis associated 2)
- HSPA12B (heat shock protein family A (Hsp70) member 12B)
- USP13 (ubiquitin specific peptidase 13)
- LRRFIP2 (LRR binding FLII interacting protein 2)
- SPATA2L (spermatogenesis associated 2 like)
- FUT8 (fucosyltransferase 8)
- MAPKAP1 (MAPK associated protein 1)
- DIS3L2 (DIS3 like 3'-5' exoribonuclease 2)
- ANGPT4 (angiopoietin 4)
- ZNF586 (zinc finger protein 586)
- PRR35 (proline rich 35)
- MUC6 (mucin 6, oligomeric mucus/gel-forming (gene/pseudogene))
- PTGDR2 (prostaglandin D2 receptor 2)
- FBXL22 (F-box and leucine rich repeat protein 22)
- MINDY4B (MINDY family member 4B)
- RIBC1 (RIB43A domain with coiled-coils 1)
- MINAR2 (membrane integral NOTCH2 associated receptor 2)
- ETV3L (ETS variant transcription factor 3 like)
- TMOD4 (tropomodulin 4)
- SLC2A7 (solute carrier family 2 member 7)
- WDR64 (WD repeat domain 64)
- TRPA1 (transient receptor potential cation channel subfamily A member 1)
- RNF181 (ring finger protein 181)
- SLC18B1 (solute carrier family 18 member B1)
- LY6G6D (lymphocyte antigen 6 family member G6D)
- TLR2 (toll like receptor 2)
- PCDH8 (protocadherin 8)
- EDN3 (endothelin 3)
- PITX2 (paired like homeodomain 2)
- CHRNB3 (cholinergic receptor nicotinic beta 3 subunit)
- BIN2 (bridging integrator 2)
- SYTL5 (synaptotagmin like 5)
- SERTM1 (serine rich and transmembrane domain containing 1)
- GPR179 (G protein-coupled receptor 179)
- RAMP1 (receptor activity modifying protein 1)
- TSLP (thymic stromal lymphopoietin)
- SLC34A2 (solute carrier family 34 member 2)
- SLC28A1 (solute carrier family 28 member 1)
- MPL (MPL proto-oncogene, thrombopoietin receptor)
- ECM1 (extracellular matrix protein 1)
- SERPINA5 (serpin family A member 5)
- SNRNP40 (small nuclear ribonucleoprotein U5 subunit 40)
- FARP1 (FERM, ARH/RhoGEF and pleckstrin domain protein 1)
- CHST15 (carbohydrate sulfotransferase 15)
- JAK3 (Janus kinase 3)
- TTLL4 (tubulin tyrosine ligase like 4)
- CAPN1 (calpain 1)
- MAPK15 (mitogen-activated protein kinase 15)
- SYCP3 (synaptonemal complex protein 3)
- SERF1B (small EDRK-rich factor 1B)
- HPRT1 (hypoxanthine phosphoribosyltransferase 1)
- SRD5A3 (steroid 5 alpha-reductase 3)
- ARHGAP12 (Rho GTPase activating protein 12)
- MOGAT1 (monoacylglycerol O-acyltransferase 1)
- AIMP2 (aminoacyl tRNA synthetase complex interacting multifunctional protein 2)
- ATG10 (autophagy related 10)
- MMD (monocyte to macrophage differentiation associated)
- ATP10A (ATPase phospholipid transporting 10A (putative))
- ZNF709 (zinc finger protein 709)
- SMIM30 (small integral membrane protein 30)
- IGSF5 (immunoglobulin superfamily member 5)
- TMEM123 (transmembrane protein 123)
- CACNA1B (calcium voltage-gated channel subunit alpha1 B)
- SLC12A5 (solute carrier family 12 member 5)
- KDM1A (lysine demethylase 1A)
- LANCL1 (LanC like glutathione S-transferase 1)
- LGALS8 (galectin 8)
- RNF7 (ring finger protein 7)
- ADAMTS19 (ADAM metallopeptidase with thrombospondin type 1 motif 19)
- CCSAP (centriole, cilia and spindle associated protein)
- RHBG (Rh family B glycoprotein)
- GAA (alpha glucosidase)
- LYPLAL1 (lysophospholipase like 1)
- SPATA16 (spermatogenesis associated 16)

Gene list: ALX1
ALX homeobox 1. The specific function of this gene has yet to be determined in humans; however, in rodents, it is necessary for survival of the forebrain mesenchyme and may also be involved in development of the cervix. Mutations in the mouse gene lead to neural tube defects such as acrania and meroanencephaly. [provided by RefSeq, Jul 2008] (NCBI Entrez Gene Database, 8092)
